Gallic acid (hydrate)_NCI-H1573
Homo sapiens, Harmonizome dataset Tahoe Therapeutics Tahoe 100M Perturbation Atlas

Gallic acid (hydrate) perturbation in NCI-H1573 cell line (Tahoe Therapeutics)

Set type: drug perturbation
Association: gene-drug perturbation associations by differential expression of gene following drug perturbation
Measurement: gene expression by RNA-seq

Increased expression (100):
- ERO1A (endoplasmic reticulum oxidoreductase 1 alpha)
- LMO7 (LIM domain 7)
- FAM13A (family with sequence similarity 13 member A)
- SLTM (SAFB like transcription modulator)
- TES (testin LIM domain protein)
- SPAG9 (sperm associated antigen 9)
- CD55 (CD55 molecule (Cromer blood group))
- MYOF (myoferlin)
- RICTOR (RPTOR independent companion of MTOR complex 2)
- ARIH1 (ariadne RBR E3 ubiquitin protein ligase 1)
- SEMA3C (semaphorin 3C)
- TOP1 (DNA topoisomerase I)
- CAV1 (caveolin 1)
- ATP2B1 (ATPase plasma membrane Ca2+ transporting 1)
- ANXA1 (annexin A1)
- H1-0 (H1.0 linker histone)
- SCEL (sciellin)
- DSCAM (DS cell adhesion molecule)
- SLC9D1 (solute carrier family 9 member D1)
- P4HA1 (prolyl 4-hydroxylase subunit alpha 1)
- MT2A (metallothionein 2A)
- HBP1 (HMG-box transcription factor 1)
- HSP90B1 (heat shock protein 90 beta family member 1)
- NSUN6 (NOP2/Sun RNA methyltransferase 6)
- BRWD1 (bromodomain and WD repeat domain containing 1)
- HOMER1 (homer scaffold protein 1)
- MORF4L2 (mortality factor 4 like 2)
- RAPGEF2 (Rap guanine nucleotide exchange factor 2)
- DDX5 (DEAD-box helicase 5)
- MT1X (metallothionein 1X)
- OGA (O-GlcNAcase)
- GOLGB1 (golgin B1)
- HSPA5 (heat shock protein family A (Hsp70) member 5)
- RBM39 (RNA binding motif protein 39)
- DNAJC3 (DnaJ heat shock protein family (Hsp40) member C3)
- CXCL8 (C-X-C motif chemokine ligand 8)
- NBEAL1 (neurobeachin like 1)
- ASPH (aspartate beta-hydroxylase)
- ERRFI1 (ERBB receptor feedback inhibitor 1)
- EMP1 (epithelial membrane protein 1)
- BIRC6 (baculoviral IAP repeat containing 6)
- RAB7A (RAB7A, member RAS oncogene family)
- CSTB (cystatin B)
- SMG1 (SMG1 nonsense mediated mRNA decay associated PI3K related kinase)
- HDLBP (high density lipoprotein binding protein)
- VMP1 (vacuole membrane protein 1)
- SMYD3 (SET and MYND domain containing 3)
- SEC24A (SEC24 homolog A, COPII component)
- RASAL2 (RAS protein activator like 2)
- PDLIM5 (PDZ and LIM domain 5)
- RNMT (RNA guanine-7 methyltransferase)
- EIF4G3 (eukaryotic translation initiation factor 4 gamma 3)
- NDRG1 (N-myc downstream regulated 1)
- MACC1 (MET transcriptional regulator MACC1)
- INTS6 (integrator complex subunit 6)
- SON (SON DNA and RNA binding protein)
- LRBA (LPS responsive beige-like anchor protein)
- DSPP (dentin sialophosphoprotein)
- EZR (ezrin)
- TPD52 (tumor protein D52)
- SEPTIN2 (septin 2)
- PAPOLA (poly(A) polymerase alpha)
- CD163L1 (CD163 molecule like 1)
- TMSB10 (thymosin beta 10)
- MXI1 (MAX interactor 1, dimerization protein)
- PUM2 (pumilio RNA binding family member 2)
- COPB2 (coat protein complex I subunit beta 2)
- HIVEP2 (HIVEP zinc finger 2)
- HELZ (helicase with zinc finger)
- ABL2 (ABL proto-oncogene 2, non-receptor tyrosine kinase)
- PJA2 (praja ring finger ubiquitin ligase 2)
- BNIP3L (BCL2 interacting protein 3 like)
- FOS (Fos proto-oncogene, AP-1 transcription factor subunit)
- FTL (ferritin light chain)
- SUCO (SUN domain containing ossification factor)
- RNF145 (ring finger protein 145)
- VEGFC (vascular endothelial growth factor C)
- ANKRD37 (ankyrin repeat domain 37)
- JMJD1C (jumonji domain containing 1C)
- YTHDC1 (YTH N6-methyladenosine RNA binding protein C1)
- ZMYM2 (zinc finger MYM-type containing 2)
- ZC3H11A (zinc finger CCCH-type containing 11A)
- MAP3K20 (mitogen-activated protein kinase kinase kinase 20)
- RPS3 (ribosomal protein S3)
- ATF6 (activating transcription factor 6)
- ATOSA (atos homolog A)
- RPLP0 (ribosomal protein lateral stalk subunit P0)
- PIBF1 (progesterone immunomodulatory binding factor 1)
- LIMCH1 (LIM and calponin homology domains 1)
- CANX (calnexin)
- TSC22D2 (TSC22 domain family member 2)
- UBR5 (ubiquitin protein ligase E3 component n-recognin 5)
- OFD1 (OFD1 centriole and centriolar satellite protein)
- GOLGA4 (golgin A4)
- ETS1 (ETS proto-oncogene 1, transcription factor)
- RPS4X (ribosomal protein S4 X-linked)
- KDM2A (lysine demethylase 2A)
- MAP4K3 (mitogen-activated protein kinase kinase kinase kinase 3)
- TMF1 (TATA element modulatory factor 1)
- LYST (lysosomal trafficking regulator)

Decreased expression (100):
GAPDH EGFR ACTG1 LRP1B PITPNC1 CEACAM6 EFNA5 PTGS2 HLA-B RNF213 STAT1 CES1 MCL1 PTMA TBC1D22A ZMYND8 S100A10 STC1 EIF2AK2 AGAP1 CYP24A1 AREG PKM IFI6 SP100
EGR1 IGFBP3 PARP14 SEMA4B FTH1 CDCP1 TRIM56 RAD51B SHANK2 VOPP1 CST3 NAMPT RIGI LAMA4 RPS6 SMAD3 PLOD2 AKR1C1 CCND1 KIAA1217 MYO1D MYL12A OSMR TXNRD1 HSP90AA1
SLCO4A1 TPM4 DDX17 PMP22 EPAS1 LANCL2 RPS29 RPL37 CTSL ARPC2 HELZ2 RPL35A YWHAB FUS MKI67 B2M CP TAPBP SLC38A1 KPNB1 IGFBP5 ANKRD10 SERPINE2 RPL38 ATP1B1
PPIB GRAMD1B MX1 IMMP2L CEMIP MKNK2 RTN4 PNPT1 PHLDA1 LAMC2 STAT3 NTSR1 TRAF3 RPS25 KRT7 PTPRM EBF1 CAPZA2 RPS23 DDX60 BMPR2 MAGEA4 RAN EYA2 CTNND1
